Gene set: BFGF-MCF7
Species: Homo sapiens
Database: Enrichr library LINCS L1000 Ligand Perturbations
Set type: genes differentially expressed after treatment with a ligand
Resource: https://clue.io/

Up-regulated or higher (138):
- ADO (2-aminoethanethiol dioxygenase)
- AGPAT5 (1-acylglycerol-3-phosphate O-acyltransferase 5)
- ALCAM (activated leukocyte cell adhesion molecule)
- ALDH1A3 (aldehyde dehydrogenase 1 family member A3)
- ANP32E (acidic nuclear phosphoprotein 32 family member E)
- ANXA1 (annexin A1)
- APOD (apolipoprotein D)
- APOLD1 (apolipoprotein L domain containing 1)
- ARC (activity regulated cytoskeleton associated protein)
- AREG (amphiregulin)
- ARHGDIB (Rho GDP dissociation inhibitor beta)
- ATF3 (activating transcription factor 3)
- BHLHE40 (basic helix-loop-helix family member e40)
- BTG2 (BTG anti-proliferation factor 2)
- CBR3 (carbonyl reductase 3)
- CCN1 (cellular communication network factor 1)
- CCN2 (cellular communication network factor 2)
- CCND1 (cyclin D1)
- CCND2 (cyclin D2)
- CCNE2 (cyclin E2)
- CD320 (CD320 molecule)
- CD55 (CD55 molecule (Cromer blood group))
- CEACAM5 (CEA cell adhesion molecule 5)
- CFLAR (CASP8 and FADD like apoptosis regulator)
- CHSY1 (chondroitin sulfate synthase 1)
- CKS2 (CDC28 protein kinase regulatory subunit 2)
- COCH (cochlin)
- CRY1 (cryptochrome circadian regulator 1)
- CXCL1 (C-X-C motif chemokine ligand 1)
- CXCR4 (C-X-C motif chemokine receptor 4)
- CYBA (cytochrome b-245 alpha chain)
- CYP1B1 (cytochrome P450 family 1 subfamily B member 1)
- DDX21 (DExD-box helicase 21)
- DUSP2 (dual specificity phosphatase 2)
- DUSP4 (dual specificity phosphatase 4)
- DUSP5 (dual specificity phosphatase 5)
- DUSP6 (dual specificity phosphatase 6)
- EDN1 (endothelin 1)
- EGR1 (early growth response 1)
- EGR2 (early growth response 2)
- EGR3 (early growth response 3)
- EGR4 (early growth response 4)
- EIF4A1 (eukaryotic translation initiation factor 4A1)
- EIF5 (eukaryotic translation initiation factor 5)
- EIF5A (eukaryotic translation initiation factor 5A)
- ELK3 (ETS transcription factor ELK3)
- ELOVL2 (ELOVL fatty acid elongase 2)
- ELOVL5 (ELOVL fatty acid elongase 5)
- EMP1 (epithelial membrane protein 1)
- F2R (coagulation factor II thrombin receptor)
- F2RL1 (F2R like trypsin receptor 1)
- F3 (coagulation factor III, tissue factor)
- FABP5 (fatty acid binding protein 5)
- FADS1 (fatty acid desaturase 1)
- FJX1 (four-jointed box kinase 1)
- FOS (Fos proto-oncogene, AP-1 transcription factor subunit)
- FOSB (FosB proto-oncogene, AP-1 transcription factor subunit)
- FOSL1 (FOS like 1, AP-1 transcription factor subunit)
- FZD7 (frizzled class receptor 7)
- GEM (GTP binding protein overexpressed in skeletal muscle)
- GPX3 (glutathione peroxidase 3)
- HBEGF (heparin binding EGF like growth factor)
- HES1 (hes family bHLH transcription factor 1)
- HHEX (hematopoietically expressed homeobox)
- HSD11B1 (hydroxysteroid 11-beta dehydrogenase 1)
- ID4 (inhibitor of DNA binding 4)
- IER2 (immediate early response 2)
- IER3 (immediate early response 3)
- IGFBP1 (insulin like growth factor binding protein 1)
- IGFBP7 (insulin like growth factor binding protein 7)
- IGHD (immunoglobulin heavy constant delta)
- IGHM (immunoglobulin heavy constant mu)
- IGKV4-1 (immunoglobulin kappa variable 4-1)
- IGLJ3 (immunoglobulin lambda joining 3)
- JAG1 (jagged canonical Notch ligand 1)
- JUNB (JunB proto-oncogene, AP-1 transcription factor subunit)
- KDSR (3-ketodihydrosphingosine reductase)
- KIF5C (kinesin family member 5C)
- KLF4 (KLF transcription factor 4)
- KRT23 (keratin 23)
- LDHB (lactate dehydrogenase B)
- LDLR (low density lipoprotein receptor)
- LIF (LIF interleukin 6 family cytokine)
- LMO2 (LIM domain only 2)
- MAFF (MAF bZIP transcription factor F)
- MCL1 (MCL1 apoptosis regulator, BCL2 family member)
- MGLL (monoglyceride lipase)
- MYC (MYC proto-oncogene, bHLH transcription factor)
- MYO5C (myosin VC)
- NETO2 (neuropilin and tolloid like 2)
- NFIB (nuclear factor I B)
- NFKBIB (NFKB inhibitor beta)
- NR4A1 (nuclear receptor subfamily 4 group A member 1)
- NR4A2 (nuclear receptor subfamily 4 group A member 2)
- NR4A3 (nuclear receptor subfamily 4 group A member 3)
- NUP98 (nucleoporin 98 and 96 precursor)
- PDE4B (phosphodiesterase 4B)
- PHLDA1 (pleckstrin homology like domain family A member 1)
- PHLDA2 (pleckstrin homology like domain family A member 2)
- PIP (prolactin induced protein)
- PLAT (plasminogen activator, tissue type)
- PLK1 (polo like kinase 1)
- PMAIP1 (phorbol-12-myristate-13-acetate-induced protein 1)
- PRKCH (protein kinase C eta)
- PTPRE (protein tyrosine phosphatase receptor type E)
- RCAN1 (regulator of calcineurin 1)
- RGS1 (regulator of G protein signaling 1)
- SCGB2A2 (secretoglobin family 2A member 2)
- SERPINB9 (serpin family B member 9)
- SGK1 (serum/glucocorticoid regulated kinase 1)
- SIK1 (salt inducible kinase 1)
- SLC20A1 (solute carrier family 20 member 1)
- SLC25A32 (solute carrier family 25 member 32)
- SOAT1 (sterol O-acyltransferase 1)
- SORBS1 (sorbin and SH3 domain containing 1)
- SPRED2 (sprouty related EVH1 domain containing 2)
- SPRY1 (sprouty RTK signaling antagonist 1)
- SPRY2 (sprouty RTK signaling antagonist 2)
- SRSF7 (serine and arginine rich splicing factor 7)
- STAT3 (signal transducer and activator of transcription 3)
- SYBU (syntabulin)
- TBC1D31 (TBC1 domain family member 31)
- TCIM (transcriptional and immune response regulator)
- TFAP2B (transcription factor AP-2 beta)
- TFPI2 (tissue factor pathway inhibitor 2)
- TM4SF1 (transmembrane 4 L six family member 1)
- TMEM255A (transmembrane protein 255A)
- TNC (tenascin C)
- TNFRSF12A (TNF receptor superfamily member 12A)
- TRIB2 (tribbles pseudokinase 2)
- TUBB2A (tubulin beta 2A class IIa)
- TXNDC9 (thioredoxin domain containing 9)
- UBE2S (ubiquitin conjugating enzyme E2 S)
- UCP2 (uncoupling protein 2)
- UGCG (UDP-glucose ceramide glucosyltransferase)
- WEE1 (WEE1 G2 checkpoint kinase)
- ZBTB18 (zinc finger and BTB domain containing 18)
- ZFP36 (ZFP36 zinc finger CCCH-type)

Down-regulated or lower (158):
MINDY1 NFATC3 DDIT4 NUPR1 PRR15L BCAT2 KCNMA1 TRIB3 RNASE1 CPQ TMEM230 RASGRP1 MOXD1 ALOX5AP C14orf132 CA1 COL11A1 GPER1 SUPV3L1 CYB5R1 S100A12 HPGD SYT1 CDC42 TNNT1
WNT5A PIK3R3 TENT4A GAGE3 ENPP2 GAS6 CITED2 SLC6A8 SLC35E2B MT1F CD163 BAMBI WFDC1 DIPK1A AIF1 ACKR3 COL1A2 SCGB2A1 TWIST1 SNX7 HSPB8 GJA1 KIAA0753 DSTN SELENBP1
SLC4A4 TPM1 MB DEFA4 PEG3 RAB25 NHERF1 EIF4B S100A9 S100A8 OPTN CDH1 PDCD6 MKNK1 GBP2 IPO13 SULT1A1 H3C10 RARRES2 CHGB GOLGA8B VCAM1 POLR1D SPINK1 TSC22D3
CA12 UBQLN2 AKR1C3 MX2 CA9 CCNG2 CANT1 THBS2 DES HEBP1 CSTA VEGFA MXI1 HOOK2 FOLH1 NEAT1 HILPDA PLA2G4A CDH11 TRAK2 H2AC6 CANX GDPD3 DENND2B PRKACB
STX7 EFNA1 EXT1 TXNIP MAN1C1 IL32 AHNAK2 TCTA PCLO CPB1 DCN H1-2 COLEC12 DPP4 TSPAN1 PGK1 UGT2B17 CD24 FLNB CALD1 PCP4 CAMK2N1 NPRL2 SELENOP NDRG1
FOXJ3 SDHC NREP ANGPT1 PPP1R3C TCN1 ADGRA2 COL3A1 GULP1 BEX1 SLN BLVRB SHB HCAR3 ANXA9 MVP SESN1 VNN1 DDR2 C1S COQ9 IL11RA MME CRIP1 HBP1
SOCS2 ILK SULF1 MGST3 IL1R2 TPP1 RNASET2 PRKCD
